# valproic acid_mus musculus_gpl6246_gse23956

Organism: Mus musculus (genes given as human orthologs)
Source: Harmonizome dataset GEO Signatures of Differentially Expressed Genes for Small Molecules
Set type: small molecule perturbation
Association: gene-small molecule associations by differential expression of gene following small molecule perturbation
Measurement: gene expression by microarray

Increased expression (15):
- C1orf54 (chromosome 1 open reading frame 54)
- DPP4 (dipeptidyl peptidase 4)
- ENPP3 (ectonucleotide pyrophosphatase/phosphodiesterase 3)
- FGF17 (fibroblast growth factor 17)
- KAT2B (lysine acetyltransferase 2B)
- LEFTY2 (left-right determination factor 2)
- MCF2 (MCF.2 cell line derived transforming sequence)
- MSANTD3 (Myb/SANT DNA binding domain containing 3)
- PDZD4 (PDZ domain containing 4)
- PRDM14 (PR/SET domain 14)
- PRMT8 (protein arginine methyltransferase 8)
- SLC28A1 (solute carrier family 28 member 1)
- SLC5A11 (solute carrier family 5 member 11)
- SLC7A3 (solute carrier family 7 member 3)
- VWA3B (von Willebrand factor A domain containing 3B)

Decreased expression (30):
ALDH1A2, ALOX15, ARHGAP18, CAPN6, CLU, DENND4A, EGR1, ELOVL2, ENPP1, GPM6A, H1-0, H2AC1, HMCN1, ITGA8, MAL2, MCOLN3, MEIOC, NEFM, NNAT, PRKCB, SCIN, SGCB, SLC16A7, SLC17A7, SLC7A8,
TCAF2, TEX15, TMEM92, TRDN, TSPAN7

Study: GSE23956
Link: http://www.ncbi.nlm.nih.gov/geo/query/acc.cgi?acc=GSE23956
